Gene list: CORO2A
Species: Homo sapiens
Database: Harmonizome dataset CM4AI KOLF21J CRISPRi Gene Perturbation Atlas
Description: coronin, actin binding protein, 2A. This gene encodes a member of the WD repeat protein family. WD repeats are minimally conserved regions of approximately 40 amino acids typically bracketed by gly-his and trp-asp (GH-WD), which may facilitate formation of heterotrimeric or multiprotein complexes. Members of this family are involved in a variety of cellular processes, including cell cycle progression, signal transduction, apoptosis, and gene regulation. This protein contains 5 WD repeats, and has a structural similarity with actin-binding proteins: the D. discoideum coronin and the human p57 protein, suggesting that this protein may also be an actin-binding protein that regulates cell motility. Alternative splicing of this gene generates 2 transcript variants. [provided by RefSeq, Jul 2008] (NCBI Entrez Gene Database, 7464)
Set type: gene perturbation
Association: gene-gene perturbation associations by differential expression of gene A following perturbation of gene B
Measurement: gene expression by RNA-seq

Increased expression (270):
SCRT2, HAS1, YPEL4, MID2, RIPPLY2, MLN, CCDC121, NLRP1, SCNN1G, C4orf33, WDR93, DNAJC5G, AZU1, MST1R, CCR3, PCDHGB3, MYCT1, DAW1, ASCL5, P2RX7, TSSK6, SPMIP8, H3-7, LRRC26, OVCH1,
SMPD3, PRSS53, GPR149, CCN5, CLEC12A, OR52A5, RASL10A, CELF6, PPBP, SLC6A2, LIPH, AKR7L, DUXB, EQTN, KLRC1, SACK1C, TNFRSF13C, LRRD1, P2RY6, SLC26A1, NAPSA, NANOS3, TRIM17, LCN12, CELA1,
CX3CR1, CCDC38, S100A1, GPR101, CRYGB, ASGR2, AIPL1, BSX, BIRC3, UGT1A1, OSR2, GSTM5, GJA10, CSMD3, OLIG3, XCL2, SLC30A2, FAM86B2, THEMIS, COL20A1, CATSPERH, ALX1, SMLR1, TMPRSS4, TMPRSS3,
HSPA2, OR7D2, PARVG, SLC22A8, LGSN, GPR83, CLDN14, HAO2, SELE, LHFPL7, IQCN, CFAP107, KASH5, C1QTNF12, ANKRD40CL, TBXT, EOLA1, H3-5, H1-6, STARD6, BLNK, C6, DMP1, OR2A1, SLC22A10,
SLC22A14, CCN3, OVGP1, COL19A1, TMPRSS11A, FAM187B, UPK3A, TUBA3E, MAGEB3, ITK, C7, EXOC3L1, C1QTNF8, APOBEC4, MSX2, IDO2, LIX1, C3orf80, CLIP4, CHRD, ABCC2, OR56B4, SLC40A1, DYTN, PIH1D2,
SOWAHD, IGFBP1, OR56A3, DNAH10, GP5, AMIGO1, KCNS1, BTNL2, ZMYND12, ZMYND10, GLT6D1, CHRM1, MST1, AMER2, PSORS1C1, ABCA10, CARD6, MC5R, PTGDS, DMBT1, OR1B1, C11orf91, CTAGE9, F2RL3, TCAP,
PCDHAC2, CCNA1, GBX2, LMX1A, PLA2G5, SYT5, BHLHA15, EIF4E1B, SIDT1, ITGAL, AKR7A3, SLC38A3, CYS1, TRIM55, CGB2, C2CD4B, PCDHGA2, OR52K1, DCDC2B, FBXO40, VSTM1, LYZ, SLC38A8, BCL2A1, GGN,
TGM1, NEUROD4, LPA, KRTAP5-2, ANXA8, CLEC1A, RASGRF1, PRSS22, IL17C, FAM9B, GPT, BPIFC, NRGN, CLCNKB, CD22, THEM5, ZC2HC1B, LAMP3, FRMPD1, TMEM52B, FAM9C, SPAG8, TRDN, CD38, VILL,
HYCC1, AXL, MUC3A, TMEM39B, PEDS1, ZNF20, SELENOT, CHORDC1, OLA1, GRB14, RPA3, STK26, INKA1, PRDX3, CCZ1B, NUP62CL, PRRT4, ENTPD7, RAD51AP1, AFG3L2, KIAA1958, DHFR2, CNTN3, NELL1, EXOSC5,
DYRK1A, CPNE2, EMC1, CREB5, SNX30, PCDHA6, TACC1, RPL35, UQCRB, KANSL1L, SP4, CHST14, NMB, METRN, BACH1, POM121C, MECR, RAB43, POGLUT2, UBTD2, UBE2N, BOLA1, CCDC200, SZRD1, MAP3K1,
GRPR, KIFC1, BASP1, BFAR, H2AC8, PBX4, LARP7, SNN, LRP10, C1RL, ANAPC10, SGMS2, H3C6, CORT, JPH2, SHLD3, TNFRSF25, INPP5J, PDZD7, INTS9

Decreased expression (94):
KIRREL2, CBY3, MAMLD1, ZNF641, ZNF572, ZC3H11A, RCSD1, ZEB2, EPPIN, CATSPERT, TMEM187, DGAT2L6, PAX3, SFTPD, UPP2, EPHB3, TMEM184A, IFI27, LOXL4, CHL1, SULT1A2, PADI4, PNLDC1, RGS14, ADRA2A,
SMIM41, GNGT2, FKBP6, XKRX, RIBC2, LYPD1, CFAP53, SFRP5, TEKT3, CFAP70, MATN1, RBM44, UBXN10, CD247, DUOX1, ZNF423, S100A6, CCL2, PLPP7, NCR1, GRINA, BCDIN3D, DAPK1, FAM50B, SLC16A13,
CDH6, UBE2E3, ZNF45, EIF4A2, CCDC28B, ABT1, KCTD5, ATP1A2, SEMA3B, PNMT, PIGN, ARL14EP, ASPM, LYG1, IRAK2, CATSPER4, PATL2, ASB2, ZNF165, SCRN3, SCAF11, PILRA, MTCH2, SLC26A2, RAB3GAP1,
ARAF, SERP2, RAPGEF3, SCPEP1, TENM4, WDFY3, USP53, CACHD1, RFX4, CUX1, GPC5, CTDP1, ADAM23, EFTUD2, AGFG1, PTPN12, HMGXB3, CACNA1A, DNAJC30
